# Sulfanitran

Organism: Homo sapiens
Source: Enrichr library LINCS L1000 Chem Pert Consensus Sigs
Set type: genes differentially expressed after treatment with a drug or compound
Resource: https://maayanlab.cloud/sigcom-lincs/#/Download

Up-regulated or higher (237):
AZU1, TFF1, KIT, EAF2, RHOB, TRIP6, INA, CTSS, ATXN10, PPDPF, HYOU1, EIF5A, ATIC, MEIS2, ZBTB5, ITM2C, MMP1, SMAGP, FOXF2, CAPN1, KRT13, ATP2A3, NDUFA7, VAMP5, GAL,
SLC3A2, NELL2, PPBP, NAXD, LST1, PLBD1, C2CD2, TSPAN4, COPZ1, AGPAT1, FBL, LMO2, MYL9, UGT2A3, ARPC1A, GALNT14, CD1D, HSPB1, WNT5B, CBY1, ATP2C1, GATA3, CAPN2, LGALS2, ZNF91,
PBX1, DDIT4, SLC5A6, PYCR1, KDELR1, MSMB, GMPR2, ERCC6L, RCN1, P3H2, MZB1, MSL1, SLC4A4, SAMHD1, SLC47A1, PDE8B, IDE, PF4, GALE, FBN2, SALL1, NME4, PLAC8, SNRNP25, MCM7,
ERLIN1, LYN, ENOSF1, FMO3, CCL5, JCHAIN, ID3, LSM2, CERK, CRYAB, RBKS, ANP32A, FKBP4, HOMER3, MUC5AC, JADE2, TPD52L2, FAM117A, MAP2K2, VWA5A, DNAJC7, RUVBL2, FZD2, MMP3, ALOX5,
POLR2I, SPR, SLC37A4, RANBP1, SERPINE2, RTN3, ID1, KYNU, PYCARD, ALDH2, RPA2, CD8A, CLSTN1, AQP3, LTA4H, MUC2, CAPN6, EMP3, PRSS23, B9D1, MUC4, SAXO6, S100A4, UBE2S, MRPL49,
LTF, SIDT1, SOSTDC1, EIF4EBP1, PSRC1, FCER1A, AKR1B1, CDK2AP1, ADIRF, PCK2, CKAP4, LDHB, COA3, FAM216A, KCNJ16, MYCL, COMT, MRPL40, ERAP2, CBS, IFIT1, OGFRL1, BAG3, PIR, UBE4B,
IFI6, UBAC1, PLN, FOXM1, BTBD2, S100A8, PCP4, ALPK3, MB, HOXC10, DNAJA3, ASNS, GATA2, MS4A12, KRT15, THBS4, PITPNC1, TGFBI, MLC1, TNFRSF11B, PHGDH, ANXA1, PAM16, GLIPR1, BCL11B,
REG3A, ACTC1, UCHL1, SPINK4, REG1A, JAM3, S100A10, CEACAM6, BSCL2, CA2, WBP1L, FST, COTL1, CX3CR1, MX1, PPP1R3C, SLC7A11, CXCL5, BIN1, HDAC2, CYBA, TOX3, DHRS9, NXN, CSTA,
HMBS, CASC3, HLA-DQA1, ASMTL, PIGR, ALDH3A1, MNDA, MIF, FGFR3, BECN1, ANXA6, GPX1, LMNB2, TSPO, PENK, RXRA, LTBP1, S100P, FLT3, GLA, ABHD17A, PFN2, PSAT1, PACSIN2, PSMD3,
CAPZB, FOCAD, ISG15, ZC3H4, LYZ, FKBP11, SLC19A1, PLK1, FSTL1, NPY1R, LGR5, BCL11A

Down-regulated or lower (249):
ABCA8, ACBD3, ACSL1, ACTA2, ADAMTS1, ADAMTS5, AHR, AK4, AKAP11, ALDH1A3, ALDH5A1, AMIGO2, ANO1, ANXA3, AP5M1, APOD, AREL1, ARG1, ASL, ASS1, ATMIN, ATP6AP2, ATP8A1, ATXN1, BAZ1A,
BAZ2B, BCHE, BCL3, BDH1, BHLHE40, BHLHE41, BICD1, C2CD2L, C7, CAMSAP2, CCL2, CCN1, CCN2, CCNA1, CCNG2, CD55, CDKN1A, CFH, CFI, CH25H, CHI3L1, CHIC2, CHSY1, CLDND1, CLEC2B,
CLIC5, COL1A1, COL4A1, COL6A1, COLEC11, CPM, CRP, CRYBG1, CRYZ, CSGALNACT2, CXCL13, CXCL2, CXCL8, DAAM1, DCN, DDX5, DEFB1, DHCR24, DMAC2L, DPYSL3, DUSP4, DUSP5, DUSP6, E2F3, EGR1,
EGR2, EGR3, EMC2, EMP1, ENC1, EPB41L2, ERBB3, ESR1, F2RL1, FASTKD5, FILIP1L, FMR1, FOSB, FOXO4, FRMD4B, FZD6, GABRE, GCH1, GDF15, GEM, GFPT2, GMNN, GOLPH3, GPR137B, GREB1,
HADHB, HMGCS1, HOMER1, HOPX, HP, HSBP1, HSD17B2, IER3, IGF1, IL13RA2, IL1R1, IL1RAP, IL32, INHBB, ITM2A, JAG1, KCNN4, KHDRBS3, KIAA0040, KLK10, KLK11, KRT14, KRT23, LAMA2, LAMC2,
LAMTOR3, LBH, LEPR, LGALS3, LGALS8, LIF, LIMS1, LMCD1, LTBP2, LUM, LYPLA1, MAF, MAOB, MAP3K4, MARCKS, MATN2, MCL1, MEX3C, MGLL, MMD, MMP2, MSH6, MTUS1, MXRA5, MYC,
MYH10, MYL12B, NAB1, NCALD, NDP, NDRG1, NEDD9, NFIB, NNMT, NOAZFP, NR4A1, NRBF2, PAEP, PANK3, PCK1, PCNA, PCSK5, PDGFRA, PDLIM3, PDZD2, PEG10, PELI1, PFKFB3, PGRMC1, PHLDA1,
PHLDA2, PIM1, PLAAT3, PLAT, PMEPA1, POLR2K, PPP1R16B, PTGIS, PTHLH, PTPN1, PTPRE, PTX3, RAB2A, RAB40B, RAP1A, RBP4, RGS16, RGS17, RNASE1, RPIA, RRAGC, SAMD4A, SCML1, SCNN1A, SEC24C,
SECISBP2L, SEH1L, SELENOP, SERINC5, SERPINA5, SERPINE1, SFRP4, SGCE, SGPL1, SH3BP5, SLC19A2, SLC20A1, SLC30A1, SLC34A2, SOCS3, SOS2, SOX4, SPON1, SPRY1, SPRY4, SQLE, SRPX, SSPN, STK17A, STX1A,
SULT1C2, SUSD6, TACSTD2, TCIM, TDO2, TFF3, TFRC, THBS2, TM4SF1, TMEM50A, TMX4, TRIB1, TRIM22, TRIP10, TSN, UBE2D1, VCPKMT, VDR, VPS4B, WT1, ZC2HC1A, ZFP36, ZNF443, ZNF706
